Organism: Mus musculus
Source: Enrichr library SysMyo Muscle Gene Sets
Set type: genes differentially expressed in disease samples or models against controls
Resource: http://sys-myo.rhcloud.com/

Up-regulated or higher (21):
- Opn1mw (opsin 1 (cone pigments), medium-wave-sensitive (color blindness, deutan))
- Slc1a6 (solute carrier family 1 (high affinity aspartate/glutamate transporter), member 6)
- Kcnj16 (potassium inwardly-rectifying channel, subfamily J, member 16)
- Svep1 (sushi, von Willebrand factor type A, EGF and pentraxin domain containing 1)
- Ces1g (carboxylesterase 1G)
- Ppp1r3c (protein phosphatase 1, regulatory subunit 3C)
- Mindy4 (MINDY lysine 48 deubiquitinase 4)
- Aqp1 (aquaporin 1)
- Itih2 (inter-alpha trypsin inhibitor, heavy chain 2)
- Cfap161 (cilia and flagella associated protein 161)
- Inmt (indolethylamine N-methyltransferase)
- Aoc3 (amine oxidase, copper containing 3)
- Ppp1r27 (protein phosphatase 1, regulatory subunit 27)
- Col12a1 (collagen, type XII, alpha 1)
- Tmt1a (thiol methyltransferase 1A1)
- Emb (embigin)
- Gas6 (growth arrest specific 6)
- Smad6 (SMAD family member 6)
- Aff3 (AF4/FMR2 family, member 3)
- Npr3 (natriuretic peptide receptor 3)
- 1810014B01Rik (RIKEN cDNA 1810014B01 gene)

Gene list: MGS997 Murine C2C12 myotube 120h diff v 96h diff GSE11415
Study: GSE11415
